Organism: Homo sapiens
Source: Enrichr library LINCS L1000 Chem Pert
Set type: genes differentially expressed after treatment with a drug or compound
Resource: https://clue.io/

Up-regulated or higher (70):
GABPB1 PTMA SIGLEC8 ABCG1 TAX1BP1 EN1 NR0B1 RTN3 KHDRBS3 MTHFD2 OR2J3 HSPA13 PRPF18 ZNF10 DTNA IFI44L NRIP3 HNRNPD KIAA0319L IGF2R CPD ABI2 KDM3A CCNB1 PATJ
NR0B2 MACO1 CSK COCH LDLRAP1 TMEM109 INTS9 NCR1 ZSCAN5A IGFALS OR7A5 ACO2 IGF1R ID4 ZNHIT3 ITCH BDH2 INF2 CYP2E1 ZSWIM1 TJAP1 POLR2I BMAL1 WASHC3 OGT
NHLRC2 FHL1 PGGT1B LIMCH1 KAT8 IQSEC3 ECPAS SPICE1 KAT7 ATP2A3 PCLAF PARD3 BRD3OS PTBP2 CEP76 MARS1 HAVCR1 ZWILCH BCR NPHP4

Down-regulated or lower (50):
- ABCF3 (ATP binding cassette subfamily F member 3)
- ACOX1 (acyl-CoA oxidase 1)
- ACSBG1 (acyl-CoA synthetase bubblegum family member 1)
- ACVR2B (activin A receptor type 2B)
- ACYP2 (acylphosphatase 2)
- ADAM18 (ADAM metallopeptidase domain 18)
- ADRB3 (adrenoceptor beta 3)
- AIMP2 (aminoacyl tRNA synthetase complex interacting multifunctional protein 2)
- AKT3 (AKT serine/threonine kinase 3)
- APOA1 (apolipoprotein A1)
- AQP1 (aquaporin 1 (Colton blood group))
- ARHGAP25 (Rho GTPase activating protein 25)
- ARID1A (AT-rich interaction domain 1A)
- ARRB2 (arrestin beta 2)
- ASAP3 (ArfGAP with SH3 domain, ankyrin repeat and PH domain 3)
- ATG9A (autophagy related 9A)
- ATXN7L1 (ataxin 7 like 1)
- CACNB1 (calcium voltage-gated channel auxiliary subunit beta 1)
- CAMK1G (calcium/calmodulin dependent protein kinase IG)
- CAPRIN1 (cell cycle associated protein 1)
- CASP10 (caspase 10)
- CCL18 (C-C motif chemokine ligand 18)
- CENPS (centromere protein S)
- CEP85 (centrosomal protein 85)
- CIB2 (calcium and integrin binding family member 2)
- CPS1-IT1 (CPS1 intronic transcript 1)
- CST6 (cystatin E/M)
- CTDP1 (CTD phosphatase 1)
- DHRS2 (dehydrogenase/reductase 2)
- DSG2 (desmoglein 2)
- DYNLL1 (dynein light chain LC8-type 1)
- EIF4E (eukaryotic translation initiation factor 4E)
- ENPP1 (ectonucleotide pyrophosphatase/phosphodiesterase 1)
- EP400 (E1A binding protein p400)
- EVA1B (eva-1 homolog B)
- FAM193A (family with sequence similarity 193 member A)
- FXR1 (FMR1 autosomal homolog 1)
- GATA3 (GATA binding protein 3)
- GPATCH8 (G-patch domain containing 8)
- GSTZ1 (glutathione S-transferase zeta 1)
- H3C11 (H3 clustered histone 11)
- HLF (HLF transcription factor, PAR bZIP family member)
- HLTF (helicase like transcription factor)
- IGFBP2 (insulin like growth factor binding protein 2)
- NOP14-AS1 (NOP14 antisense RNA 1)
- PPP2R3C (protein phosphatase 2 regulatory subunit B''gamma)
- QTGAL (queuosine-tRNA galactosyltransferase)
- SKIC2 (SKI2 subunit of superkiller complex)
- TJP1 (tight junction protein 1)
- TOP2A (DNA topoisomerase II alpha)

Gene list: CPC009 HEPG2 6H-flunisolide-10.0
